Organism: Rattus norvegicus
Source: Enrichr library Aging Perturbations from GEO
Set type: genes differentially expressed between older and younger samples
Resource: http://www.ncbi.nlm.nih.gov/geo/

Up-regulated or higher (352):
Fuca1, Ftl1, Anapc5, Map1lc3a, Rpl29, Aldoa, Tomm7, Vapb, Psap, Ndufb9, Rpl37a-ps12, Ociad2, Ctsd, Ap2b1, LOC678880, Ckb, Calb1, Bsg, Bap1, Apbb1, Mmd2, Pde2a, Atp5f1e, Slc22a17, Rap1gap,
Ndufb4, Dynll1, Icam5, Qdpr, Prkcg, Selenom, Cend1, Ctsf, Gstm1, Atp5f1d, Sez6, Tomm40, Actb, Rab11b, Ncdn, Adgrb2, Camk2b, Aldoc, Spon1, Naxe, Gabarap, Mrpl54, Ubl5, Ndufv1, Bex1,
Rpl27, Cox5b, Cd63, Ptgds, Tnpo2, Grina, Cpne7, Phpt1, Brsk1, Bin1, Ptprn, Atp13a2, Rps15, Limd2, Vdac2, Git1, Hspbp1, Dbp, Rpl35, Gstp1, Rps17, Syp, Gstm5, B2m, Npdc1,
Cmtm5, Uqcr11, Bcas1, Tspan13, Maf1, Ivd, Cpne6, Dnm1, Lamp2, Dapk3, Cracdl, Chi3l1, Rps10, Stub1, Cfl1, Tmem176a, Adgrl1, Atp5mf, Ttc7b, Ube2m, Csrp1, Cd74, Coro2b, Dtx3, Slc17a7,
Slc27a1, Taf10, Pitpnm1, Dbn1, Mif, Kifbp, LOC100363838, Syt5, Ndufs2, Fus, Qars1, C5h1orf122, Nptxr, Mrps18a, Atp1b1, Stmn3, Hnrnpl, Tmem176b, Gpx4, Mink1, Ctsh, Ndufa3, Nsmf, Glul, Cck,
Myl12b, Septin4, Nts, Hdac11, Mgst3, RT1-Da, Ube2q1, Praf2, Rplp0, Arl15, Rab3a, Gda, Rps29, Ifi27, Ddt, Ctss, Camkv, Mlc1, Aco2, Gnb2, Rabac1, Clstn1, Tst, Eid1, Bsn,
Rps5, Uba52, Chchd10, Gpr162, Jph3, Capns1, Rps28, Fau, Rpl18, Adissp, Ppp2r1a, Kifc2, Pebp1, Pink1, Ppp1r11, Gpnmb, Csf1r, Mprip, Btbd2, Prxl2a, Atp1a3, Sfxn5, Tmsb4x, L1cam, Atp6v1f,
Marcksl1, Tf, Atp1b2, Uqcrc1, Ckmt1, Ppp1r9b, Mien1, Snapc2, Trappc2l, Cyp46a1, Chd3, Basp1, Tyro3, Eif3f, Maob, Sec61b, Mt3, C1qtnf4, Lxn, Itpka, Map1a, Igfbp7, Scn1b, Ndufs7, Rplp1,
Ech1, Eno1, Aldh2, Ap2m1, Fabp5, Mapk8ip1, Lrp1, Septin5, Rpl12, Timm13, Rpl10, Cox6a1, Ptov1, Nnat, Mboat7, Mt2, RT1-Ba, Tceal5, Ctsb, Hpca, Ctxn1, Sdc4, Fxyd1, HBA1, Tecr,
Ddn, Iscu, Cox7b, Cnih2, Prpf19, Fcer1g, Pygb, Park7, Gstm7, Ly6e, Fkbp8, Ipo13, C1qc, Rnasek, Ppfia3, Atrnl1, Fibcd1, Atp6v0c, Cdc37, Arpc4, Cst3, Rasgrf1, Agap2, Retsat, Edf1,
Serping1, C1qa, Mbd3, Fam107a, Thy1, Rpl28, Mlf2, Uchl1, Rpl38, Cd81, Pkm, Nrgn, Gprin1, Clu, Mea1, Slc3a2, Ly6h, Fis1, Rpl37, Shank3, Pdap1, Tmem130, Aplp1, Gpi, Prelid1,
U2af1, Sirt2, Plekhb1, Alcam, Pea15, Sh3bgrl3, Rnaset2, Gfap, Rpl18a, Ndufb10, Apoe, Abhd17a, Dgkz, Cnp, Ppp1ca, Shank1, Plppr2, Selenow, Prmt1, Hras, Cops6, Sptbn2, Ypel3, Uba1, Ak5,
Ntsr2, Fez1, Ndufs5, Pou3f1, Stmn4, Erp29, Pex5l, Mfge8, Calr, Got1, Scn3b, Apod, Pltp, Cx3cl1, Ppt1, Pcsk1n, Dctn2, Caly, Rasal1, Nsg2, Scg3, Rpl19, Nucb1, Itih3, Ddit4,
Grcc10, Cryab, Tubb4a, LOC100360491, Agt, Ptms, Rell2, Ina, Efnb3, Prkar1b, Gng3, Cops9, Retreg2, Pgbd5, Stip1, Crip2, Npc2, Ubc, Rbfox3, Lrrn2, Cbx6, Sh3glb2, Hspa4, Rps27, Ywhae,
Gapdh, Dbndd2

Down-regulated or lower (248):
Acot9 Acsl4 Actr2 Akap11 Akirin1 Ap1ar Apmap Arhgef3 Armcx2 Atp5f1a Atp5mc3 Atp6ap2 Atp6v0e2 Atp6v1b2 Atp6v1d Atp6v1e1 Atp6v1h Bad Bcas2 Bhlhe22 Bnip3 Cacybp Calm1 Calm2 Canx
Cbx3 Ccng1 Cct2 Cct4 Cdc40 Cdc42 Celf4 Cept1 Cert1 Chchd2 Chgb Chmp5 Chmp7 Cldn12 Cltc Cnbp Cnih1 Cox4i1 Cox6c Cox7a2l Cox7c Cttnbp2 Ddx5 Dgcr2 Dld
Dmxl2 Dnaja2 Dstn Dynlt3 Eef1a1 Eif3e Eif3m Eif5 Elmod1 Enc1 Fam120a Fbxo3 Fgf13 Foxg1 Fth1 Gabra1 Gabra5 Gbe1 Gdap1 Gdi1 Glrx3 Gng10 Golga7 Gpm6a Gpm6b
Gpr158 Gprasp1 H3f3b Hdac2 Hmgcs1 Hmgn3 Hnrnpdl Hnrnph1 Hnrnpk Hnrnpm Hprt1 Hspa5 Ids Itfg1 Itpr1 Kcmf1 Kras Lamp5 Lats2 Lmbrd1 Luzp2 LOC100912222 C17h6orf62-ps1 LOC503175 Casd1
Lrrc58 Map2k1 Mat2b Mcts1 Mdh1 Mfsd6 Arxes1 Morf4l1 Morf4l2 Msantd4 Msmo1 Nap1l2 Nap1l3 Nap1l5 Napb Napg Ncald Nckap1 Ndfip1 Ndfip2 Ndufc2 Nebl Nedd8 Nefm Nptx1
Nr3c2 Nrn1 Nrsn1 Nxpe3 Pcdh20 Pcp4 Pdhb Pfn2 Pgam1 Pgm2l1 Pgrmc1 Pja2 Plcb1 Plcxd2 Plp1 Ppp1cb Ppp2cb Ppp3cb Prnp Prss23 Psat1 Psma2 Psma4 Ptprn2 Rab18
Rab1a Ran Rap1gap2 Rapgef2 Rbm3 Rbm5 Rab5if Nbea C5h1orf216 Rgs10 Rgs7 Rnf14 Rnf146 Rpl11 Rpl32 Rpl36al1 Rpl8 Rpl9 Rpn1 Rps15a Rps23 Rps25 Rps27a Rps3 Rps3a
Rps4x Rps6 Rps8 Rtca Rtn3 Sar1a Saraf Sat1 Scg5 Scn4b Sec11c Selenof Selenot Serinc1 Serinc3 Sgk1 Skp1 Slc25a3 Slc25a4 Slc4a10 Slc6a15 Snap25 Snap91 Snrpc Snx3
Spcs3 Ssx2ip Stmn1 Stx12 Sumo1 Sumo2 Synj1 Sypl1 Tbca Tceal9 Tcp1 Tcp11l2 Thumpd1 Timm8b Tm9sf2 Tmcc2 Tmem178a Tmem41b Tmx3 Tmx4 Tppp Trappc2 Trappc6b Trim35 Tspan3
Tspan7 Tspyl1 Tuba1c Uba2 Uba3 Ubb Ube2v2 Ubr3 Uqcrc2 Uso1 Usp14 Vapa Vdac3 Vps50 Vsnl1 Ywhag Ywhah Ywhaz Zfand6 Zfp330 Zfr ZH16 Zranb2

Gene list: Rat hippocampus CA1 18 months vs 28 months GSE21681 aging:354
Study: GSE21681
